# BRD-K71537579

Organism: Homo sapiens
Source: Harmonizome dataset LINCS L1000 CMAP Chemical Perturbation Consensus Signatures
Set type: small molecule perturbation
Association: gene-small molecule associations by differential expression of gene following small molecule perturbation
Measurement: gene expression by L1000 assay

Increased expression (344):
NXPE3, CADM3, FN3K, DDX52, ZNF536, ZNF556, HAPLN2, AVP, LIM2, PTDSS1, CHRNE, KLK2, RRAD, SACS, S1PR5, VWA1, MAL, TRIM62, CD19, HLA-DRA, HIC1, IFI30, FNDC8, BANK1, HLA-DPA1,
NLGN4Y, HPN, LY6D, F10, KRT84, NYX, C11orf21, MTAP, ZBTB10, GPR68, GLT8D2, MSMB, CCR7, POLG2, OXT, TMEM35A, KLK3, MOS, THSD4, FFAR3, PCDH7, MCAM, MPI, HLA-DRB1, AOC1,
FOXD3, QPCTL, HABP4, UPK3A, SFTPD, SRR, NKX2-1, H3-3B, H4C7, MPZL2, ADAM23, CALCA, CHRNA1, ASTN2, ACHE, SPOCK2, IL1RAPL1, SEC14L5, ATP11A, BEST1, KIF5C, SOX1, SUPT20H, LAMP5, JPT1,
SPOUT1, JMJD7, FRMPD1, PDGFA, CRYBB3, RPIA, SCGB1A1, MPIG6B, ARL4D, CXCR1, MYH3, TRIO, COL16A1, GPR25, TBX4, CCP110, BCAT2, ZBTB32, OR7C1, ZCCHC4, ELOVL2, NACAD, ACTR8, PKIA, SLC35D1,
ACP3, OPA3, NID1, ATP2B3, RNF17, NEU2, PRRG3, SCN7A, REXO5, IL21R, MYOD1, FOXN1, MTERF3, SLC16A3, SHH, VWA8, ALDH1A3, ZP2, DKK4, ATP2A2, PGC, ATP1A2, PCYT1A, CATSPERG, JAM3,
CLCA2, LBX1, CRYAA, CD244, CDC42EP4, RLN2, MYH10, SFTPB, NLRP1, P2RY6, LRCH1, SNX24, PGS1, SMAD7, KLK12, SERPINB3, TTBK2, ULK4, SIX1, CTSW, CREB3L1, ENOX1, PHTF1, ARHGEF26, DES,
PSPC1, TGM2, SOD3, ABHD2, ZCCHC24, KRT6A, EN2, POLR3G, LMTK1, LEF1, PFKM, KCNK13, SGK1, CHRNA4, ABO, COL18A1, XYLT2, KRT33A, DIXDC1, FXYD1, SLC24A2, TSPAN32, ZNF79, GAPVD1, GALR2,
SCNN1D, TDRKH, NEUROG3, NIPAL3, OR2F2, EEF1AKMT2, CRNN, USP9Y, ZDHHC18, SPRY1, REXO4, NAA16, NINJ2, GRIN2D, DDX11, CANT1, MRPS18C, ARHGEF10, CDC14B, SEMA4D, PRKACB, MLH3, LGALS3BP, CCDC47, ADGRG1,
DISC1, CAPN5, FLNC, SPAG4, THG1L, NEFH, SCTR, RARA, FGFBP1, CACNA1G, TIMM22, NBL1, TACR1, LYPD3, RAP2B, ITGAX, SCRT1, IL4, TGM1, TNFRSF25, SULT2B1, SPON1, SEC61A2, CDK17, FOXA1,
DNAH17, ICAM4, PPM1D, MATN3, ACSM1, LOC283683, DNAAF8, PLAG1, PDCD1LG2, MYL11, SGCA, IDUA, FAM13B, PBX3, SERGEF, PCSK7, TMPRSS15, LUZP1, CAPRIN2, WFDC1, SLC34A2, CACNA2D2, GPR171, PGAP2, MAPK8IP1,
KANSL3, KCNJ12, ZBTB33, RPL35, BNC2, PCDHA10, SHB, SCRIB, SLC12A8, EOGT, GALK1, CDX4, OR1A2, EEA1, TRH, DHRS7, MAB21L4, MECOM, TGS1, HMGA2, SLFN12, CHAD, MYH11, PIK3C2A, NECAB3,
SFTPA2, LTBP2, CD74, NOL10, PLEKHH3, SCN1B, EIF2AK3, TPH1, KLRK1, WBP4, FSCN2, PYGO1, FBN1, KCNMB4, LFNG, PRKCI, LAMC1, CAPN6, NALF1, ALAD, KLK11, CCR6, NTN3, NABP1, CLEC2D,
HLA-DMA, MFAP4, ITGA7, DCAF4, WARS2, SOX21, PHACTR1, LGALS14, LXN, TRIM8, ESRRB, SORL1, CRYGD, GARNL3, PCDHA6, ACTL7A, KLRG1, FKBP1B, SCN10A, IRF4, RXFP3, TLX3, MSC, SPRY2, OR2J3,
PIEZO2, SMPX, PRMT2IP, TNFRSF10C, HSF2, UNKL, NRL, NAALADL1, MALL, FKTN, ABCB4, STK4, MFAP2, PLGRKT, MYL4, SERPINB4, MMP2, AQP3, DHCR24

Decreased expression (247):
NELFE, PMM2, CIAO3, HDHD5, NDFIP1, TRIM27, TRIT1, NUP62CL, UBE2D3, DAP, GJA1, GRB14, UBE2I, ELANE, CD2AP, SERP1, CMPK1, PIH1D1, DR1, NPY1R, DCAF8, ATXN10, PTPN18, EFCAB14, ATF6,
CKS1B, SAP30, DLG3, FAM32A, SLCO4A1, HPGD, MZF1, SEC13, PRSS21, PDE2A, TPD52L2, SEPHS1, NECAP2, TAF7, ZNF302, TUFM, NUDT11, SNX7, SLC28A3, TSN, SDHC, UBA2, RNASE2, UFD1, GAL,
INA, CITED2, GPBP1L1, GNL1, CYP26A1, HTATSF1, THRA, CUL4B, TMEM47, PPP3R1, RNF7, SF3A3, LAIR1, IRS1, PPP2CB, SYPL1, DPP6, RIMBP2, PRTN3, NDST3, ITFG1, RCAN1, PPIEL, EN1, PGRMC2,
SEC61G, GABRB3, CHMP2A, SGK2, SLC25A46, MRPS10, PIK3C2G, SCN3A, PTGER3, SLC30A3, NHLRC2, RGS13, HOXA2, MPO, CD2BP2, WTAP, HIRA, CHST4, ZNF580, DXO, EIF2B3, TDG, RUBCNL, NOTCH4, BAG6,
NSUN5, ADCY2, HNRNPL, SND1, EXT2, ANP32E, CSNK1A1, PSMB2, KARS1, PPIE, ZNF638, NTAN1, ST3GAL6, STRAP, WWP2, MAN1A2, C14orf132, RASA4, PMF1, AZU1, NPPB, NUP88, MST1R, ZNF672, HOXA4,
NDUFA5, GNPDA1, LCMT1, BUB3, MFAP3L, PTOV1, ACADS, SREBF2, PAN2, SS18L1, KCNMB2, CFLAR, COPS3, CD68, NDUFV2, PCMT1, MMADHC, EFHD1, FGB, PSMA7, CRMP1, GCDH, PLSCR4, TIPRL, UGP2,
ZNF274, GRAMD1B, ACAA2, NEDD8, CIB2, PRPS1, HOXA5, RPS15, COPZ1, NDRG2, TMEM248, BCL2L13, TNFAIP8, PPID, ARMCX1, COMMD3, LOC155060, SYNCRIP, PRG2, EPHA5, LRRC8B, UFC1, ZNF467, RPLP0, TMED10,
MAGEH1, RBL2, HOXC11, KCNN1, SMARCB1, EPB41L2, PSMD7, PEF1, ZNF354A, NDUFS1, RARS1, ELSPBP1, SLC17A5, PRSS8, TSPYL5, GRIK2, ACKR5, HAMP, SNAP29, NKRF, FAF1, S100A5, PTPN6, TMPRSS4, ACACB,
MED20, RPL19, POLR3C, FH, SRP9, LRFN4, RTF2, AKR1A1, MYO7A, NSFL1C, IFT27, TBL3, NECAB2, MCFD2, EMC8, DAB2, SSR1, MMUT, ACOT11, VPS45, HEBP2, PRCC, PIM1, KRT10, CHIC2,
GRPR, DNAJC9, BEX1, DENND6B, FNBP1L, ETF1, RNASE3, SART3, HDAC9, DCTN2, ZNHIT1, PPP1R11, GMPS, DRG1, KRT9, ACTL6A, MYB, LRAT, CEBPE, EBNA1BP2, CCDC90B, PSMB1
